# BRD-K43389698_BMS-387032_HT29_24_h_1.11_um

Organism: Homo sapiens
Source: Harmonizome dataset LINCS L1000 CMAP Signatures of Differentially Expressed Genes for Small Molecules
Set type: small molecule perturbation
Association: gene-small molecule associations by differential expression of gene following small molecule perturbation
Measurement: gene expression by L1000 assay

Increased expression (146):
- TTC3 (tetratricopeptide repeat domain 3)
- CFI (complement factor I)
- GAGE3
- CTSL (cathepsin L)
- IFI6 (interferon alpha inducible protein 6)
- GALNT12 (polypeptide N-acetylgalactosaminyltransferase 12)
- PRAME (PRAME nuclear receptor transcriptional regulator)
- HPRT1 (hypoxanthine phosphoribosyltransferase 1)
- HEG1 (heart development protein with EGF like domains 1)
- SCD5 (stearoyl-CoA desaturase 5)
- GHR (growth hormone receptor)
- DNAJC6 (DnaJ heat shock protein family (Hsp40) member C6)
- ASPN (asporin)
- SAMD4A (sterile alpha motif domain containing 4A)
- TGFBR3 (transforming growth factor beta receptor 3)
- LRPAP1 (LDL receptor related protein associated protein 1)
- RABGAP1L (RAB GTPase activating protein 1 like)
- MT1M (metallothionein 1M)
- GUK1 (guanylate kinase 1)
- MSX1 (msh homeobox 1)
- ALDH1A3 (aldehyde dehydrogenase 1 family member A3)
- MT1F (metallothionein 1F)
- RSAD2 (radical S-adenosyl methionine domain containing 2)
- EGR3 (early growth response 3)
- IFI27 (interferon alpha inducible protein 27)
- MT1X (metallothionein 1X)
- GSN (gelsolin)
- RBP1 (retinol binding protein 1)
- ADI1 (acireductone dioxygenase 1)
- SERPINF1 (serpin family F member 1)
- ADH1B (alcohol dehydrogenase 1B (class I), beta polypeptide)
- FGFR3 (fibroblast growth factor receptor 3)
- SPP1 (secreted phosphoprotein 1)
- NR4A3 (nuclear receptor subfamily 4 group A member 3)
- ADD3 (adducin 3)
- MT1E (metallothionein 1E)
- GBP1 (guanylate binding protein 1)
- TPGS2 (tubulin polyglutamylase complex subunit 2)
- MT1G (metallothionein 1G)
- TUSC3 (tumor suppressor candidate 3)
- SDC2 (syndecan 2)
- COL9A3 (collagen type IX alpha 3 chain)
- VAMP7 (vesicle associated membrane protein 7)
- IGFBP3 (insulin like growth factor binding protein 3)
- CCN1 (cellular communication network factor 1)
- MT1H (metallothionein 1H)
- CDKN1C (cyclin dependent kinase inhibitor 1C)
- PRKCB (protein kinase C beta)
- FOS (Fos proto-oncogene, AP-1 transcription factor subunit)
- COLEC12 (collectin subfamily member 12)
- MAGEA3 (MAGE family member A3)
- DCTD (dCMP deaminase)
- SAT1 (spermidine/spermine N1-acetyltransferase 1)
- FGFR4 (fibroblast growth factor receptor 4)
- ATXN1 (ataxin 1)
- COCH (cochlin)
- GFUS (GDP-L-fucose synthase)
- MAGEA6 (MAGE family member A6)
- SNX10 (sorting nexin 10)
- THBS4 (thrombospondin 4)
- ENOSF1 (enolase superfamily member 1)
- SEH1L (SEH1 like nucleoporin)
- ATF3 (activating transcription factor 3)
- NPDC1 (neural proliferation, differentiation and control 1)
- MYH10 (myosin heavy chain 10)
- BHLHE40 (basic helix-loop-helix family member e40)
- ISG15 (ISG15 ubiquitin like modifier)
- CLU (clusterin)
- LAMP1 (lysosome associated membrane protein 1)
- ITM2A (integral membrane protein 2A)
- SLC27A2 (solute carrier family 27 member 2)
- NDN (necdin, MAGE family member)
- SERPINA1 (serpin family A member 1)
- ALDH5A1 (aldehyde dehydrogenase 5 family member A1)
- PCCB (propionyl-CoA carboxylase subunit beta)
- DYNLT3 (dynein light chain Tctex-type 3)
- IER3 (immediate early response 3)
- BACE2 (beta-secretase 2)
- DECR1 (2,4-dienoyl-CoA reductase 1)
- PSMB9 (proteasome 20S subunit beta 9)
- FOLR1 (folate receptor alpha)
- ADCY1 (adenylate cyclase 1)
- PDK4 (pyruvate dehydrogenase kinase 4)
- HLA-DQA1 (major histocompatibility complex, class II, DQ alpha 1)
- CALD1 (caldesmon 1)
- IFITM1 (interferon induced transmembrane protein 1)
- THBD (thrombomodulin)
- ADAMTS1 (ADAM metallopeptidase with thrombospondin type 1 motif 1)
- 1060P11.3
- MAOA (monoamine oxidase A)
- UCHL1 (ubiquitin C-terminal hydrolase L1)
- TSPAN7 (tetraspanin 7)
- MFAP2 (microfibril associated protein 2)
- MEG3 (maternally expressed 3)
- CKB (creatine kinase B)
- GAD1 (glutamate decarboxylase 1)
- GPX3 (glutathione peroxidase 3)
- RIOK3 (RIO kinase 3)
- CYP1A1 (cytochrome P450 family 1 subfamily A member 1)
- STXBP2 (syntaxin binding protein 2)
- SELENOP (selenoprotein P)
- GPNMB (glycoprotein nmb)
- MT2A (metallothionein 2A)
- TENT5A (terminal nucleotidyltransferase 5A)
- TMSB15A (thymosin beta 15A)
- ANK3 (ankyrin 3)
- HLF (HLF transcription factor, PAR bZIP family member)
- CTSB (cathepsin B)
- ID2 (inhibitor of DNA binding 2)
- XYLT1 (xylosyltransferase 1)
- SHANK2 (SH3 and multiple ankyrin repeat domains 2)
- SCP2 (sterol carrier protein 2)
- NENF (neudesin neurotrophic factor)
- ATP6V1D (ATPase H+ transporting V1 subunit D)
- MYCN (MYCN proto-oncogene, bHLH transcription factor)
- HBE1 (hemoglobin subunit epsilon 1)
- GADD45B (growth arrest and DNA damage inducible beta)
- TFPI (tissue factor pathway inhibitor)
- MAGEA12 (MAGE family member A12)
- HEY1 (hes related family bHLH transcription factor with YRPW motif 1)
- TWIST1 (twist family bHLH transcription factor 1)
- LYN (LYN proto-oncogene, Src family tyrosine kinase)
- LEF1 (lymphoid enhancer binding factor 1)
- TF (transferrin)
- RNMT (RNA guanine-7 methyltransferase)
- CSRP2 (cysteine and glycine rich protein 2)
- NR4A2 (nuclear receptor subfamily 4 group A member 2)
- IGFBP7 (insulin like growth factor binding protein 7)
- EGR1 (early growth response 1)
- AKR7A2 (aldo-keto reductase family 7 member A2)
- SPATS2L (spermatogenesis associated serine rich 2 like)
- NR1D2 (nuclear receptor subfamily 1 group D member 2)
- FOSB (FosB proto-oncogene, AP-1 transcription factor subunit)
- LAMC1 (laminin subunit gamma 1)
- RGS1 (regulator of G protein signaling 1)
- ENPP2 (ectonucleotide pyrophosphatase/phosphodiesterase 2)
- ME1 (malic enzyme 1)
- MXRA7 (matrix remodeling associated 7)
- HTATIP2 (HIV-1 Tat interactive protein 2)
- CCN2 (cellular communication network factor 2)
- RBP4 (retinol binding protein 4)
- NR4A1 (nuclear receptor subfamily 4 group A member 1)
- IL6ST (interleukin 6 cytokine family signal transducer)
- PLS3 (plastin 3)
- ANKRD10 (ankyrin repeat domain 10)
- PCOLCE2 (procollagen C-endopeptidase enhancer 2)

Decreased expression (96):
- ACSL5 (acyl-CoA synthetase long chain family member 5)
- AMIGO2 (adhesion molecule with Ig like domain 2)
- ASCC3 (activating signal cointegrator 1 complex subunit 3)
- ATP1B1 (ATPase Na+/K+ transporting subunit beta 1)
- AURKA (aurora kinase A)
- BTBD3 (BTB domain containing 3)
- BUB3 (BUB3 mitotic checkpoint protein)
- CA12 (carbonic anhydrase 12)
- CCNA2 (cyclin A2)
- CCNB2 (cyclin B2)
- CD24 (CD24 molecule)
- CDC20 (cell division cycle 20)
- CDC25A (cell division cycle 25A)
- CDC25B (cell division cycle 25B)
- CEACAM5 (CEA cell adhesion molecule 5)
- CHAC1 (ChaC glutathione specific gamma-glutamylcyclotransferase 1)
- CHEK2 (checkpoint kinase 2)
- CLTC (clathrin heavy chain)
- CPA3 (carboxypeptidase A3)
- CRYBG1 (crystallin beta-gamma domain containing 1)
- CSTF1 (cleavage stimulation factor subunit 1)
- CTBP2 (C-terminal binding protein 2)
- CXCL14 (C-X-C motif chemokine ligand 14)
- DCN (decorin)
- DKK1 (dickkopf Wnt signaling pathway inhibitor 1)
- DNAJB1 (DnaJ heat shock protein family (Hsp40) member B1)
- DRAM1 (DNA damage regulated autophagy modulator 1)
- EFEMP1 (EGF-like fibulin extracellular matrix protein 1)
- ERBB2 (erb-b2 receptor tyrosine kinase 2)
- FBL (fibrillarin rRNA 2'-O-methyltransferase)
- FEN1 (flap structure-specific endonuclease 1)
- G3BP2 (G3BP stress granule assembly factor 2)
- GINS1 (GINS complex subunit 1)
- GRWD1 (glutamate rich WD repeat containing 1)
- H2AX (H2A.X variant histone)
- HBB (hemoglobin subunit beta)
- HMGB2 (high mobility group box 2)
- HOPX (HOP homeobox)
- HOXA10 (homeobox A10)
- HPGD (15-hydroxyprostaglandin dehydrogenase)
- HSPA8 (heat shock protein family A (Hsp70) member 8)
- IMP3 (IMP U3 small nucleolar ribonucleoprotein 3)
- ITPKB (inositol-trisphosphate 3-kinase B)
- JCHAIN (joining chain of multimeric IgA and IgM)
- KANK1 (KN motif and ankyrin repeat domains 1)
- KEAP1 (kelch like ECH associated protein 1)
- LMNB1 (lamin B1)
- LUM (lumican)
- LYZ (lysozyme)
- MELK (maternal embryonic leucine zipper kinase)
- MREG (melanoregulin)
- MSL1 (MSL complex subunit 1)
- MYLK (myosin light chain kinase)
- NET1 (neuroepithelial cell transforming 1)
- NUP62 (nucleoporin 62)
- PCMTD2 (protein-L-isoaspartate (D-aspartate) O-methyltransferase domain containing 2)
- PCNA (proliferating cell nuclear antigen)
- PDPN (podoplanin)
- PEG10 (paternally expressed 10)
- POU2AF1 (POU class 2 homeobox associating factor 1)
- PUF60 (poly(U) binding splicing factor 60)
- RAB4A (RAB4A, member RAS oncogene family)
- RAB5IF (RAB5 interacting factor)
- RAD21 (RAD21 cohesin complex component)
- RAE1 (ribonucleic acid export 1)
- RARRES1 (retinoic acid receptor responder 1)
- RBM38 (RNA binding motif protein 38)
- RNPS1 (RNA binding protein with serine rich domain 1)
- RRM2 (ribonucleotide reductase regulatory subunit M2)
- S100A8 (S100 calcium binding protein A8)
- SCAND1 (SCAN domain containing 1)
- SDC4 (syndecan 4)
- SERPINB5 (serpin family B member 5)
- SLC38A2 (solute carrier family 38 member 2)
- SLC52A2 (solute carrier family 52 member 2)
- SLC7A1 (solute carrier family 7 member 1)
- SPINK1 (serine peptidase inhibitor Kazal type 1)
- SUV39H1 (SUV39H1 histone lysine methyltransferase)
- SYNCRIP (synaptotagmin binding cytoplasmic RNA interacting protein)
- TCF12 (transcription factor 12)
- TIMM9 (translocase of inner mitochondrial membrane 9)
- TMEM158 (transmembrane protein 158)
- TMEM97 (transmembrane protein 97)
- TMX4 (thioredoxin related transmembrane protein 4)
- TNFRSF11B (TNF receptor superfamily member 11b)
- TNFRSF1A (TNF receptor superfamily member 1A)
- TOMM70 (translocase of outer mitochondrial membrane 70)
- TRAPPC3 (trafficking protein particle complex subunit 3)
- TUBA4A (tubulin alpha 4a)
- TUBB4B (tubulin beta 4B class IVb)
- TXLNA (taxilin alpha)
- UBE2C (ubiquitin conjugating enzyme E2 C)
- UBE2I (ubiquitin conjugating enzyme E2 I)
- USP1 (ubiquitin specific peptidase 1)
- WIPF1 (WAS/WASL interacting protein family member 1)
- XBP1 (X-box binding protein 1)
